Gene set: Valdecoxib_COLO 205
Species: Homo sapiens
Database: Harmonizome dataset Tahoe Therapeutics Tahoe 100M Perturbation Atlas
Description: Valdecoxib perturbation in COLO 205 cell line (Tahoe Therapeutics)
Set type: drug perturbation
Association: gene-drug perturbation associations by differential expression of gene following drug perturbation
Measurement: gene expression by RNA-seq

Increased expression (100):
- TXNIP (thioredoxin interacting protein)
- N4BP2L2 (NEDD4 binding protein 2 like 2)
- RNF149 (ring finger protein 149)
- ERRFI1 (ERBB receptor feedback inhibitor 1)
- UBR2 (ubiquitin protein ligase E3 component n-recognin 2)
- HSP90B1 (heat shock protein 90 beta family member 1)
- CANX (calnexin)
- B4GALT5 (beta-1,4-galactosyltransferase 5)
- NRIP1 (nuclear receptor interacting protein 1)
- DSCAM (DS cell adhesion molecule)
- ARHGAP5 (Rho GTPase activating protein 5)
- STK24 (serine/threonine kinase 24)
- SPATS2L (spermatogenesis associated serine rich 2 like)
- PAN3 (poly(A) specific ribonuclease subunit PAN3)
- BIRC6 (baculoviral IAP repeat containing 6)
- KPNB1 (karyopherin subunit beta 1)
- ZMYND8 (zinc finger MYND-type containing 8)
- PGK1 (phosphoglycerate kinase 1)
- COG6 (component of oligomeric golgi complex 6)
- STS (steroid sulfatase)
- NCOA2 (nuclear receptor coactivator 2)
- ITCH (itchy E3 ubiquitin protein ligase)
- ADAM10 (ADAM metallopeptidase domain 10)
- EHBP1 (EH domain binding protein 1)
- PTBP3 (polypyrimidine tract binding protein 3)
- BTBD9 (BTB domain containing 9)
- IFNGR1 (interferon gamma receptor 1)
- ARHGAP32 (Rho GTPase activating protein 32)
- CTNNA1 (catenin alpha 1)
- DSPP (dentin sialophosphoprotein)
- SAMD12 (sterile alpha motif domain containing 12)
- P4HA1 (prolyl 4-hydroxylase subunit alpha 1)
- ENO1 (enolase 1)
- ARGLU1 (arginine and glutamate rich 1)
- NPEPPS (aminopeptidase puromycin sensitive)
- CTNNB1 (catenin beta 1)
- MLPH (melanophilin)
- KIF16B (kinesin family member 16B)
- DENND4C (DENN domain containing 4C)
- BNIP3L (BCL2 interacting protein 3 like)
- RALGPS2 (Ral GEF with PH domain and SH3 binding motif 2)
- MEF2A (myocyte enhancer factor 2A)
- COPA (coat protein complex I subunit alpha)
- TAOK3 (TAO kinase 3)
- MAP4K3 (mitogen-activated protein kinase kinase kinase kinase 3)
- FRYL (FRY like transcription coactivator)
- PATJ (PATJ crumbs cell polarity complex component)
- PIAS1 (protein inhibitor of activated STAT 1)
- TMEM245 (transmembrane protein 245)
- KLHL24 (kelch like family member 24)
- KCTD3 (potassium channel tetramerization domain containing 3)
- BRWD1 (bromodomain and WD repeat domain containing 1)
- GOLPH3L (golgi phosphoprotein 3 like)
- KLF5 (KLF transcription factor 5)
- PLOD2 (procollagen-lysine,2-oxoglutarate 5-dioxygenase 2)
- IWS1 (interacts with SUPT6H, CTD assembly factor 1)
- ZNF638 (zinc finger protein 638)
- ZNF395 (zinc finger protein 395)
- AKAP9 (A-kinase anchoring protein 9)
- PTEN (phosphatase and tensin homolog)
- ARRDC3 (arrestin domain containing 3)
- PARP8 (poly(ADP-ribose) polymerase family member 8)
- AHI1 (Abelson helper integration site 1)
- ARHGAP12 (Rho GTPase activating protein 12)
- FNDC3A (fibronectin type III domain containing 3A)
- CMPK1 (cytidine/uridine monophosphate kinase 1)
- PABPC1 (poly(A) binding protein cytoplasmic 1)
- SP3 (Sp3 transcription factor)
- MEIS2 (Meis homeobox 2)
- FDPS (farnesyl diphosphate synthase)
- MCTP2 (multiple C2 and transmembrane domain containing 2)
- TBL1XR1 (TBL1X/Y related 1)
- MATR3 (matrin 3)
- ANKHD1 (ankyrin repeat and KH domain containing 1)
- RAB1A (RAB1A, member RAS oncogene family)
- SORBS1 (sorbin and SH3 domain containing 1)
- ABCA1 (ATP binding cassette subfamily A member 1)
- ZMYM2 (zinc finger MYM-type containing 2)
- RAB6A (RAB6A, member RAS oncogene family)
- HNRNPDL (heterogeneous nuclear ribonucleoprotein D like)
- PRKCA (protein kinase C alpha)
- FANCI (FA complementation group I)
- CD46 (CD46 molecule)
- MED13 (mediator complex subunit 13)
- YY1 (YY1 transcription factor)
- SREK1 (splicing regulatory glutamic acid and lysine rich protein 1)
- USP54 (ubiquitin specific peptidase 54)
- RAD51B (RAD51 paralog B)
- ZNF609 (zinc finger protein 609)
- HIVEP3 (HIVEP zinc finger 3)
- UTY (ubiquitously transcribed tetratricopeptide repeat containing, Y-linked)
- LIMA1 (LIM domain and actin binding 1)
- PHC3 (polyhomeotic homolog 3)
- PCM1 (pericentriolar material 1)
- PNISR (PNN interacting serine and arginine rich protein)
- RBPJ (recombination signal binding protein for immunoglobulin kappa J region)
- USP8 (ubiquitin specific peptidase 8)
- FBXO34 (F-box protein 34)
- PPM1B (protein phosphatase, Mg2+/Mn2+ dependent 1B)
- ACAP2 (ArfGAP with coiled-coil, ankyrin repeat and PH domains 2)

Decreased expression (100):
LMO7 STAT1 EZR ANXA2 GMDS EGR1 SQSTM1 RIGI PLSCR1 TPT1 GCLC FOS B2M INTS6 SPATA13 RRBP1 MYO1E IRS2 PERP ZNF292 RNF213 IRF1 ARIH1 LCN2 EPHB2
EXT1 ERN1 RAB7A RUNX1 MX1 HLA-B CXCL8 ZSWIM6 NFKBIZ SDC4 MX2 DNAJC3 TMSB10 VCL SHB EPSTI1 ANXA1 LOC102724023 TMC5 IFI6 ATP11A TNS4 JUN DUSP10 SP100
HLA-C SLC12A2 H1-0 EFNB2 SPTBN1 STAT3 PHACTR4 ERBIN HM13 NKD1 NT5C2 MORF4L2 BAIAP2L1 GAPDH ZC3HAV1 PMP22 RPL23 ANKRD10 FOSB LOC112694756 SYNE2 DDIT3 NCOA7 GFPT1 HSP90AA1
ITPKC FNIP2 IGF1R ACTG1 SLC38A1 OAS1 SLC38A2 SLC7A1 IFI27 SMAD3 PARP14 RAD21 FUS PIBF1 SERINC5 GOLGB1 HDAC4 ARL6IP1 LMNA HMGCS1 ZNF165 KIAA1217 TC2N FHL2 SEC61A1
